Gene list: gata4 21746915 heart lof mouse gpl6246 gds3931
Species: Mus musculus
Database: Enrichr library TF-LOF Expression from GEO
Study: GDS3931
Set type: genes differentially expressed after knockdown, knockout, mutation or overexpression of the named gene
Resource: http://www.ncbi.nlm.nih.gov/geo/

Up-regulated or higher (246):
2310002L09Rik, 2610318N02Rik, 3930402G23Rik, 5730455P16Rik, A430033K04Rik, Abat, Acadl, Adk, Agbl3, Ahnak2, Airn, AK153676, Akr1e1, Ankrd55, Apobr, Arf6, Atp1a4, Atp5mf, Atp5mg, Atp5po, Atp6v1g1, Avp, B430212C06Rik, B4galnt1, BC048644,
BC065397, Cacna1h, Camk2b, Cartpt, Ccdc166, Ccdc93, Ccnh, Cct5, Cdc37, Ces1c, Cfap184, Chchd2, Chmp3, CHR10:118265022-118265113, CHR10:42894510-42896368, CHR11:22686814-22687292, CHR11:4130757-4131268, CHR11:58818208-58819851, CHR12:104907107-104913674, CHR12:32185223-32185441, CHR12:39468339-39468791, CHR13:98514649-98517334, CHR14:30758770-30759003, CHR14:54150461-54152543, CHR14:65540654-65540924,
CHR16:94650680-94650839, CHR17:42864122-42864988, CHR17:47977765-47977930, CHR18:6085369-6085479, CHR18:69104287-69109795, CHR18:80209374-80209619, CHR18:80213024-80213269, CHR18:80216293-80216538, CHR18:80219549-80219794, CHR18:80222832-80223077, CHR18:80226095-80226340, CHR18:84911554-84911702, CHR1:103837187-103837291, CHR1:6427686-6431303, CHR1:71756276-71756629, CHR2:129141065-129141214, CHR2:130101973-130102105, CHR2:84836045-84836359, CHR3:23901819-24450972, CHR3:51632834-51632950, CHR3:54517759-54517881, CHR3:96528188-96528323, CHR4:10365962-10366890, CHR4:134846303-134846590, CHR6:136231245-136231434,
CHR7:112274886-112276919, CHR7:13328035-13329018, CHR7:151217169-151267824, CHR7:19827479-19827638, CHR7:38661599-38662800, CHR7:49303318-49305630, CHR8:69876505-69881407, CHR9:114472960-114473438, CHRX:35090873-35097632, CHRX:37353959-37354387, CHRX:53777919-53778609, Cimip6, Cisd1, Cnnm3, Cnpy3, Cntnap3, Col26a1, CONTROL, Copb2, Coro2a, Cox4i1, Ct55, Ctsf, Dbi, Dcst1,
Dctpp1, Defa34, Defb25, Dlgap1, Dlx2, Dnah10, Dnah9, Dnajc9, Drc11, Drc12, Dusp1, Dynlrb1, Eml2, Erich4, Fahd2a, Fam135b, Fam76a, Fbxo9, Fhad1, Gdi1, Glt6d2, Gm5464, Gm6878, Gm7367, Gng5,
Gorab, Hddc3, Hebp1, Hoxb8, Hs3st6, Hspa9, Ice2, Igkv4-91, Iqub, Kap, Klhl35, Las1l, Lefty1, Ly6h, Map3k9, Mcrs1, Mepce, Mettl27, Mhrt, Mir18, Mir200a, Mir450-1, Mir491, Mkrn2os, Mob2,
Mybl2, Mycs, Myf6, Mylip, Ndufb2, Ndufs5, Nkx6-1, Arc, Nosip, Npffr2, Nphp1, Nrde2, Ofcc1, Oog4, Opn4, Or11h4, Or2g7, Or8k53, Or9g4b, Oxtr, Pam16, Pax1, Pdzd4, Phf13, Phldb3,
Pmch, Polr1c, Polr1d, Pou3f4, Ppef2, Proz, Prr3, Prss51, Psmc2, Psmc3, Pttg1, Ramacl, Rassf8, Rbl2, Rergl, Rhox3e, Rimkla, Rimklb, Rpl11, Rpl21, Rpl23, Rpl38, Rpl5, Rpl7a, Rps15a,
Rps15a-ps6, Rrad, Samd10, Scarna17, Sec62, Selenbp2, Senp3, Sfn, Spp1, Sh3bgr, Siral2, Six3, Slc39a4, Snord14e, Snrpe, Spatc1l, Spef2, Strap, Suclg1, Syce1, Tbx10, Tmem121, Tmem37, Tmem70, Tmem74b,
Tnfsf9, Ube2v2, Ugt1a1, Uqcrfs1, Vax1, Vdac3, Vmac, Vps13a, Wdfy1, Wdr19, Xrcc4, Zbbx, Zfp133-ps, Zfp428, Zfp456, Zfp507, Zfp747l1, Zfp819, Zfp820, Zfp985, Zkscan17

Down-regulated or lower (255):
1700013G24Rik, 3300002I08Rik, 4930524B15Rik, Aaas, Abcb6, Ablim1, Acacb, Adamts9, Aftph, Ahsp, Akr1c14, Alg12, Ank2, Ankrd49, Ano10, Apc, Appbp2, Arfgap1, Arhgap31, Arhgef3, Arhgef5, Armc1, Arnt, Arpc1b, Aspn,
Atg12, Atp8b5, B3galt2, B3galt6, B3glct, Bltp1, Brox, C87436, Ca4, Calhm2, Carhsp1, Cby1, Cd300ld3, Cdc16, Cdk18, Cep43, Cep97, Chmp1b2, Chpt1, CHR11:53459246-53459883, CHR12:31853727-31870787, CHR15:37100791-37102159, CHR16:22685420-22699589, CHR17:28311774-28314041, CHR19:12407395-12408334,
CHR1:149128702-149129037, CHR1:75557576-75557935, CHR2:24034387-24035837, CHR7:5881114-5882017, CHR9:40629605-40629958, CHRX:44733607-44734509, Chst2, Cndp1, Cnn3, Cnnm1, Col6a3, Commd7, Cops8, Coq2, Coq9, Coro6, Creb3l1, Crybg3, Csrp1, Cstf3, Scp2, Cyb5r3, Cyp2d13, Dag1, Dars1,
Dcbld2, Ddhd1, Dennd4a, Deptor, Dexi, Dlg5, Dnajc13, Eeig2, Efhd1, Efr3b, Egln1, Eif1, Eif3l, Eif4a1, Eloa, Entpd4, Etf1, Exoc5, Fbxo22, Fgf11, Fgl2, Fkbp14, Fmnl2, Fn3krp, Frzb,
Fsd2, Fstl4, Fuca2, Gabarap, Gdf15, Ghitm, Git1, Gm13363, Gm5113, Gm6682, Gpr17, Gps2, Gsk3b, H2-T24, Hccs, Hdac1, Heg1, Hk1, Hmgxb3, Hnrnph1, Hsp90aa1, Iars1, Ids, Ifi203, Ilf3,
Inpp4a, Islr, Itpkb, Jhy, Kansl1l, Kbtbd11, Klf3, Kng1, Lgr6, Lpcat3, Lsm6, Man2b2, Mapk3, Mbnl1, Mcm6, Med13l, Med23, Med9, Metap1, Mfsd11, Mgat5, Mir93, Mmd2, Moxd1, Mpeg1,
Mrpl49, Mrtfb, Mtcl1, Mto1, Mtpap, Mtx3, Mxi1, Mycbp2, Ncoa4, Ncs1, Nek9, Nfkbib, Nme6, Noazfp, Nr2c2ap, Nrdc, Nsmaf, Ogdhl, Or2a14, P2ry2, P4ha1, Pdgfrl, Pdlim1, Peak1, Phlda3,
Plac9, Plcb3, Plcb4, Plekha3, Pls3, Plxna1, Pnkd, Poldip2, Ppip5k2, Ppp1r21, Ppp2r5d, Pkd1, Prkn, Qrsl1, Rab11a, Rap1b, Rara, Rcor1, Reep4, Rftn1, Rnf123, Rnf168, Rnpep, Rph3al, Rps6ka3,
Scd4, Scml2, Sdcbp, Senp1, Setd5, Sh3bp5, Sh3glb1, Ska2, Slc2a1, Slc35a5, Slc4a7, Slc52a3, Slc71a2, Snu13, Sos1, Sri, Sting1, Stx16, Taok2, Tax1bp3, Tbc1d1, Tctn1, Tesk1, Timeless, Tjp3,
Tmco2, Tmem145, Tmem97, Tmx1, Tnrc6b, Tox4, Tpgs2, Trak2, Trim65, Trip4, Tyk2, Uspl1, Vmn1r72, Vps13b, Vstm4, Vwa3b, Wasf2, Wdr26, Xcl1, Xpo5, Yipf5, Zdhhc8, Zdhhc9, Zfp462, Zfp609,
Zfp640, Zfp84, Zfp975, Zmpste24, Zpr1
